Gene list: CPC014 VCAP 24H-BRD-K09186807-10.0
Species: Homo sapiens
Database: Enrichr library LINCS L1000 Chem Pert
Set type: genes differentially expressed after treatment with a drug or compound
Resource: https://clue.io/

Up-regulated or higher (20):
- AAK1 (AP2 associated kinase 1)
- ADCYAP1 (adenylate cyclase activating polypeptide 1)
- AKAP13 (A-kinase anchoring protein 13)
- AKT1 (AKT serine/threonine kinase 1)
- ARHGEF18 (Rho/Rac guanine nucleotide exchange factor 18)
- CBLL1 (Cbl proto-oncogene like 1)
- CCDC22 (CCC complex scaffolding subunit CCDC22)
- CCNA2 (cyclin A2)
- CD84 (CD84 molecule)
- CDC14B (cell division cycle 14B)
- CDKN2D (cyclin dependent kinase inhibitor 2D)
- CFH (complement factor H)
- H2BC8 (H2B clustered histone 8)
- HSPA1L (heat shock protein family A (Hsp70) member 1 like)
- IL6ST (interleukin 6 cytokine family signal transducer)
- MTCL1 (microtubule crosslinking factor 1)
- RPA1 (replication protein A1)
- SASH3 (SAM and SH3 domain containing 3)
- SORBS3 (sorbin and SH3 domain containing 3)
- ULK2 (unc-51 like autophagy activating kinase 2)

Down-regulated or lower (67):
PKLR, CLTCL1, CLTA, WSB2, CD320, MROH9, FXYD3, H2AC6, FAM234B, GUCY1A2, APEH, JMJD6, DBN1, AEBP1, ALOX12, CNOT4, CALR, ARAP3, PTPRC, TLE6, ALOX12B, KIFBP, REEP4, APOA1, CDK16,
GPM6A, EED, TIMM17B, CIAO3, CCND3, CHMP6, GK, NPEPL1, BCL6, ARL1, ATXN7L1, GPX7, RREB1, SACK1E, CASP3, ANO10, CES3, PAFAH1B3, GAP43, CD86, H2AC8, PSME2, IL1B, LAGE3, ARHGAP26,
COL5A1, GRK3, ATP6V1D, MIS18A, DCAKD, GFI1B, GABRG2, ADGRE3, OXCT1, CD84, AMD1, FOLH1, FERMT2, TGFBR2, CDKL5, RPA1, MYL9
